enilconazole-6518
Homo sapiens, Harmonizome dataset CMAP Signatures of Differentially Expressed Genes for Small Molecules

Set type: small molecule perturbation
Association: gene-small molecule associations by differential expression of gene following small molecule perturbation
Measurement: gene expression by microarray

Increased expression (96):
TPMT INO80D TSPAN32 PECAM1 KLHL35 HPX ATP6V1D FBXO2 COL13A1 MST1 FAAP24 CARD9 SLC35D2 HIVEP2 DDX17 LONRF3 B9D1 OR12D3 PRB1 PLAUR KLK13 HOXA6 ADH1B PTX3 CYP26A1
KCNIP1 LRRC37A3 HP1BP3 SMG6 CSF2 TTC12 CLIC2 CCDC198 ITGB3 FAM30A TBC1D2 SLC16A5 TAPBP TRIM2 TRIL ATG10 DHRS3 LILRB3 PARP3 SLC24A3 GJA4 CAND2 MGAT3 FGB CLGN
CEACAM3 BST1 KMT5A DEFA4 SOX9 RNF43 OLFM4 TMC6 APBA1 PARVB C22orf46P RPL23AP32 IGHMBP2 LMF2 TADA2A CYLC1 TAOK2 ART1 WDR59 IBA57 TRIM3 HNF4A L3MBTL1 CYP4B1 INCENP
ASPH CNTNAP2 SOX30 ISG20 COL10A1 RIN1 PLAC4 RUNX1 IGL MTA1 FGF2 TBX6 TRBC1 NXF2 ADAMTS9 WNT7A CYP26B1 TMEM158 PI3 EFNA3 VCAN

Decreased expression (100):
SAYSD1, NOCT, ZNF675, TCTN1, CDK20, SDC3, ITGA2, MANBA, PAIP2B, SPINK5, DUSP2, LRCH1, GAREM1, TAOK1, REEP4, ENTPD7, TFF2, NXPH4, CNN2, GPRIN2, APLP1, PARP16, HINFP, PIM1, SEMA4A,
CD83, REPS2, NUS1P3, GALK1, ANKRD36, SKIC2, MYBBP1A, ZNF442, CHKB, LARP6, STYK1, ADGRG2, DYSF, TRIM66, CHRNB2, STBD1, CPAP, DLEU2, C11orf68, TRDMT1, DBR1, TWF2, AKTIP, ZNF701, KLHL28,
MICOS10P1, ACTR8, FAM169A, DGCR11, SNX15, SAV1, KLF7, ECHDC2, PCDHB3, TAF13, GTF3C5, ADAP2, KLHL36, SMA4, SPINK4, KIF16B, MXD3, PDE6B, PGGT1B, HMGB3P1, PLAT, GPX2, FAM131A, FGF23, LCP1,
ZNHIT2, UBOX5, RASA2, C8ORF60, THBS3, BRIP1, FBXO22, VAX2, RHBG, ARID3B, MGC12488, BAG4, ZNF516, TRAPPC13, ZNF428, EAF2, B4GALNT1, C5, PYCR3, ZNF573, LYPD1, GATA4, TBL1XR1, H4C1, ZNF586
